# NR3C1 knockdown 96h HT29

Organism: Homo sapiens
Source: Enrichr library L1000 Kinase and GPCR Perturbations
Set type: genes differentially expressed after knockdown, knockout, mutation or overexpression of the named gene
Resource: https://clue.io/

Up-regulated or higher (300):
SLC25A30, SLC19A4P, UGDH, PKIG, PPP3R1, GAB1, CNR1, CHST10, SLC67A1-AS, XRCC4, HPCAL4, XYLB, LOC729799, OR1F2P, AAAS, VCPIP1, CCR8, DLG4, TMEM156, NALF2, ADRA1A, DOCK5, SLC35F2, ARFGEF2, VPS37C,
MTMR8, VPS39, CNOT4, IKZF2, RUNDC3A, ZNF280B, SLC25A14, MAP1LC3B, IGF1R, PRDM2, SZRD1, SORBS3, ZNF391, NAT9, ZNF3, PTPN1, CDC14A, USP49, SEC22A, ELOVL5, LFNG, BTN2A3P, GPR6, CT62, POLR2A,
TNNI3K, ELAC1, MSH4, RPL21, CABYR, KCNA4, ARL2BP, PCDHB12, RAB27B, ENOX2, TRAF3, DNMT3L, CFAP68, CDK5R1, USH2A, STAP2, MAPRE1, BCL7B, RPL7, KCND3, S1PR2, H2BC3, SPP1, GPR31, TBR1,
BAIAP2L2, MAPRE3, BRD9, MIIP, MRPL20, TXNL4B, OTUD7B, SLC35A1, KLHL36, SOX15, ODAD2, LILRA6, GRIA3, NDUFAF5, ZNF343, AAR2, SNPH, HTR1E, PRDM13, SEZ6L, EXOSC7, LOC257152, LMTK2, SPG7, KLF17P1,
ZCCHC14, SSUH2, ZBTB6, WDTC1, HOXD9, PTGS2, YIF1B, COPZ1, ZFP2, PRDM10, KCNJ4, TICAM1, ZBTB43, CDKL3, DPF1, NPY2R, ANKRD26, PCNX2, GABARAP, SEMA4G, ADCY1, LPAL2, BTN2A2, SRRD, ACTR5,
SOX4, H2BC11, PSEN2, ZNF197, P4HA2, LOC100287590, ASB7, ZBTB40, ALG13, MYEF2, ZBTB33, SPIN2A, RBMS2, RPS28, TNR, TLR6, FBXL8, IGH, ASIC1, BAIAP2, IST1, ORC5, RBM26, PCDHA2, SERP1,
POU2F1, PEX16, NOX3, DHX34, GRIK1, CDK5R2, KHDC1L, LILRB1, IQSEC1, KRT37, IL21R, GRIN2B, ZFP64, CDKN1A, ZNF668, EPHA5, GRN, H2AC15, ZNF614, BTN1A1, AOC2, CRCP, MSL3, COX4I1, NFKBIB,
RIPOR1, NFYC, MIR600HG, KCNV2, MMP16, RRN3P1, OR2H2, PPP4R4, IFNA6, IFT20, NFKB2, CNGB3, ZFYVE9, GM2A, BRMS1, GRM5, SPACA1, PPP3CC, ZIC4, RPS20, SYF2, PRKG2, CD6, TRPC5, HOXA1,
CYLC1, TACR2, AATF, POU6F1, SLIT1, DGKB, FSTL4, ARL4D, SSX7, ASMT, TEX10, C13ORF41, SLC49A3, MKRN3, LIMD1, ALOXE3, ULK4, MROH9, CIITA, TRAPPC3, TMEM50A, CPLX2, ADAM20, MARK2, SPATA31C2,
GPATCH3, GABRG3, NSD3, OR7E19P, LMBR1L, DUS2, KCNJ9, PPP1R7, TAF12, ELOC, MAPK11, SLITRK2, OR7C1, ACKR5, NOS3, FOSL1, SDHB, ANGEL2, DLGAP4, ENOX1, TCHH, PACC1, CCDC93, SQSTM1, ZNF208,
SIRT4, KLHL18, RNF121, UTF1, RNF2, EXD2, GADD45A, CDK5RAP1, IGF2R, KDM4D, HUWE1, LOC100131510, CTSL, PLCB2, ZNF280A, IFNA2, KDM6B, HEXA-AS1, C14ORF56, CTRL, DVL3, DDX31, NPTXR, AP4E1, DENND5B,
CCDC92, ATF7, PLAUR, BLCAP, ZIM2, S100G, ZFPL1, EEF1A1, LINS1, TNFAIP3, WNT8B, GALE, POLD4, SOX30, ERGIC3, RAB3B, FETUB, TCP10L3, NOL12, SPTBN4, HDGFL3, SOCS3, RAB7A, HSD17B10, IKZF1

Down-regulated or lower (300):
CHAT, PSME2, LOXL1, DKFZP434A062, WDR18, DGCR6L, SPAM1, RAD51, CHRNB4, TFDP3, LOC100507164, GRM1, LINC01587, FCAR, PTGDR2, NET1, SPN, GP6, TRIM14, SPTLC3, RPLP2, RPIA, DRICH1, CEP43, TECPR2,
MLEC, FBXO38, ANKRD34C, ACR, ZNF835, CNTN2, PDE3A, NOS2, LOC100130354, TRPC7, SLC13A1, LRRC14, CSNK1G1, WNT6, GJC2, KRT19P2, EEF1G, DYM, PLK4, SH3TC2, CASP8AP2, CYCS, ZNF205-AS1, GOLGA6A, MKRN7P,
SLC5A12, AIMP2, MCM3, ARHGAP28, SH3BP2, SCIN, TRPM3, NUCB2, DNAJC16, SMAD6, MTMR10, VPS37A, INTS3, F2RL2, PGP, KLHL35, HNF4G, SOX14, PCK2, CCNB2, SEMA3B, ABCD1, CHAF1B, ERBB2, CEBPE,
STMN1, VENTXP1, IL25, FAM66D, CCDC86, COL4A3, ALLC, GPR137, ILK, TRAPPC10, MRPL41, SLCO1A2, AGRP, DLGAP1, RORB, FUBP1, QPCTL, ACHE, PPP6R2, SLC75A1, PRR34, ADCK2, DNASE1, RPL9, SH3PXD2A,
EMC9, SLC22A2, CRYBB2P1, MED25, TDRD1, DLX4, S100A13, RRM1, KL, DNAH9, FEN1, NTN3, SCTR, RFC1, TBP, SLC34A1, TRIM66, SUV39H1, TM9SF3, PCLAF, GSN-AS1, CBARP, NEU3, SCRT1, NMUR1,
OTOF, SLC11A2, PRDM5, DCUN1D4, MBOAT7, FOXB1, HERC3, MAP2K7, KRT32, EZH2, HOXD12, OR10C1, STK38, ADAMTS8, SHH, CTNNAL1, CHERP, MAGEC3, ESRRB, NEK1, RPS3A, TELO2, OR2C1, SSTR1, CDKL5,
EML3, HACL2, NRIP2, TLX2, SUZ12, MUC8, MELK, TLE1, EMX1, UBR2, PIDD1, OR2J3, GPR173, HMGCR, IBA57, KIF24, FAM86C1P, FBXL18, PPARA, PLAAT2, BLVRA, SLC12A4, DSCC1, IQCH, FABP5,
FBXO24, AVP, PIAS1, OR1E1, GATA2, MPL, XCR1, SSTR5, SLC16A8, MAPK4, OR3A1, PSME1, CCAR2, AFF2, PRDM11, KIR2DL3, MED12, P2RX6, TOP3A, CCDC40, KMT2D, PCDHGA9, CEBPB, G6PC2, FRMD4B,
FARSA, LTB4R, OR3A2, GALR2, ADAM22, PDS5A, PUF60, ACOT11, RECQL4, PLA2G3, S100A4, MYH13, CYRIB, TAS2R8, E2F1, CAT, GJA9, DUT, ZNF287, CHD2, KANK1, LOC220077, DRD2, TIMELESS, KCNH6,
SEMA7A, PEX1, CDC5L, HGH1, MTRF1L, RPS15A, SLC12A3, ADI1, HADH, TAFAZZIN, PDHX, PRKCG, INTS5, LZTR1, EPO, TBX6, STXBP2, PRX, TAS2R7, DNAH3, SDC1, NENF, ENTREP3, NPY6RP, ALG12,
SHMT1, FLCN, CLINT1, SCN11A, SLC13A3, TYMS, APAF1, TMEM143, GML, PIWIL2, CCL24, NEUROG3, C2CD5, STAMBP, EEF2KMT, PDX1, FOXD2, KHK, AANAT, DENND2D, NCAPH2, B3GALT5, ZW10, RIPPLY3, NCKIPSD,
NT5DC2, NDUFA2, ATP6V0A2, SERPINB10, S100A6, SPPL2B, RECK, RPL23A, MAU2, PCNA, POLR2I, PLA2G2E, G3BP1, RBBP9, RPLP1, SYDE1, SIRT5, TMC6, PHF3, GRHPR, WASHC5, RPS10, ATXN3, CACNA1G, MSH6
